Gene set: Retinoic acid_SW 900
Species: Homo sapiens
Database: Harmonizome dataset Tahoe Therapeutics Tahoe 100M Perturbation Atlas
Description: Retinoic acid perturbation in SW 900 cell line (Tahoe Therapeutics)
Set type: drug perturbation
Association: gene-drug perturbation associations by differential expression of gene following drug perturbation
Measurement: gene expression by RNA-seq

Increased expression (100):
- HIVEP2 (HIVEP zinc finger 2)
- KCNMA1 (potassium calcium-activated channel subfamily M alpha 1)
- TRIO (trio Rho guanine nucleotide exchange factor)
- INTS6 (integrator complex subunit 6)
- ZSWIM6 (zinc finger SWIM-type containing 6)
- EXT1 (exostosin glycosyltransferase 1)
- ENO2 (enolase 2)
- NRIP1 (nuclear receptor interacting protein 1)
- VCL (vinculin)
- P4HB (prolyl 4-hydroxylase subunit beta)
- MGAT5 (alpha-1,6-mannosylglycoprotein 6-beta-N-acetylglucosaminyltransferase)
- AGAP1 (ArfGAP with GTPase domain, ankyrin repeat and PH domain 1)
- CTBP2 (C-terminal binding protein 2)
- SHB (SH2 domain containing adaptor protein B)
- FLNB (filamin B)
- GPC6 (glypican 6)
- HERC4 (HECT and RLD domain containing E3 ubiquitin protein ligase 4)
- ABL2 (ABL proto-oncogene 2, non-receptor tyrosine kinase)
- RUNX1 (RUNX family transcription factor 1)
- GRB10 (growth factor receptor bound protein 10)
- SEPTIN9 (septin 9)
- PITPNC1 (phosphatidylinositol transfer protein cytoplasmic 1)
- SMAD3 (SMAD family member 3)
- ASPH (aspartate beta-hydroxylase)
- PRELID2 (PRELI domain containing 2)
- ZCCHC7 (zinc finger CCHC-type containing 7)
- TUFT1 (tuftelin 1)
- PDLIM5 (PDZ and LIM domain 5)
- RAB10 (RAB10, member RAS oncogene family)
- EGFR (epidermal growth factor receptor)
- PTK2 (protein tyrosine kinase 2)
- PICALM (phosphatidylinositol binding clathrin assembly protein)
- FMNL2 (formin like 2)
- SPIRE1 (spire type actin nucleation factor 1)
- NPAS2 (neuronal PAS domain protein 2)
- PALLD (palladin, cytoskeletal associated protein)
- CRIM1 (cysteine rich transmembrane BMP regulator 1)
- NALF1 (NALCN channel auxiliary factor 1)
- PTMA (prothymosin alpha)
- LHFPL2 (LHFPL tetraspan subfamily member 2)
- NFAT5 (nuclear factor of activated T cells 5)
- WNK1 (WNK lysine deficient protein kinase 1)
- GALNT2 (polypeptide N-acetylgalactosaminyltransferase 2)
- AEBP2 (AE binding protein 2)
- MYO1E (myosin IE)
- ATP2B1 (ATPase plasma membrane Ca2+ transporting 1)
- LRRC23 (leucine rich repeat containing 23)
- KDM4C (lysine demethylase 4C)
- NR3C1 (nuclear receptor subfamily 3 group C member 1)
- LOXL2 (lysyl oxidase like 2)
- VIM (vimentin)
- EPAS1 (endothelial PAS domain protein 1)
- VMP1 (vacuole membrane protein 1)
- PPFIBP1 (PPFIB scaffold protein 1)
- HNRNPH1 (heterogeneous nuclear ribonucleoprotein H1)
- PTPRD (protein tyrosine phosphatase receptor type D)
- RPL31 (ribosomal protein L31)
- SEMA4A (semaphorin 4A)
- RPS6 (ribosomal protein S6)
- CNIH3 (cornichon family AMPA receptor auxiliary protein 3)
- NEDD4L (NEDD4 like E3 ubiquitin protein ligase)
- WWTR1 (WW domain containing transcription regulator 1)
- MCL1 (MCL1 apoptosis regulator, BCL2 family member)
- FNDC3B (fibronectin type III domain containing 3B)
- RPS11 (ribosomal protein S11)
- GLS2 (glutaminase 2)
- MBNL1 (muscleblind like splicing regulator 1)
- JAK1 (Janus kinase 1)
- RBFOX2 (RNA binding fox-1 homolog 2)
- EPS8 (EGFR pathway substrate 8, signaling adaptor)
- RAB7A (RAB7A, member RAS oncogene family)
- NPTN (neuroplastin)
- CUL3 (cullin 3)
- LRRFIP1 (LRR binding FLII interacting protein 1)
- FHIT (fragile histidine triad diadenosine triphosphatase)
- UBR5 (ubiquitin protein ligase E3 component n-recognin 5)
- AGPAT4 (1-acylglycerol-3-phosphate O-acyltransferase 4)
- CLIP2 (CAP-Gly domain containing linker protein 2)
- AGO2 (argonaute RISC catalytic component 2)
- TBC1D8 (TBC1 domain family member 8)
- ERC1 (ELKS/RAB6-interacting/CAST family member 1)
- GPATCH2L (G-patch domain containing 2 like)
- NAV1 (neuron navigator 1)
- CCDC138 (coiled-coil domain containing 138)
- N4BP2L2 (NEDD4 binding protein 2 like 2)
- ATP1B3 (ATPase Na+/K+ transporting subunit beta 3)
- LCOR (ligand dependent nuclear receptor corepressor)
- ARIH1 (ariadne RBR E3 ubiquitin protein ligase 1)
- FERMT2 (FERM domain containing kindlin 2)
- APLP2 (amyloid beta precursor like protein 2)
- RPL35A (ribosomal protein L35a)
- SMYD3 (SET and MYND domain containing 3)
- NTN4 (netrin 4)
- MLPH (melanophilin)
- MACF1 (microtubule actin crosslinking factor 1)
- RPS29 (ribosomal protein S29)
- GOLGB1 (golgin B1)
- FLNA (filamin A)
- PLEC (plectin)
- WARS1 (tryptophanyl-tRNA synthetase 1)

Decreased expression (100):
- PTGS2 (prostaglandin-endoperoxide synthase 2)
- CYP1B1 (cytochrome P450 family 1 subfamily B member 1)
- FN1 (fibronectin 1)
- NAMPT (nicotinamide phosphoribosyltransferase)
- NRG1 (neuregulin 1)
- TMSB4X (thymosin beta 4 X-linked)
- ITGA1 (integrin subunit alpha 1)
- MT2A (metallothionein 2A)
- HSP90B1 (heat shock protein 90 beta family member 1)
- TMEM156 (transmembrane protein 156)
- GAPDH (glyceraldehyde-3-phosphate dehydrogenase)
- CANX (calnexin)
- CXCL8 (C-X-C motif chemokine ligand 8)
- OSMR (oncostatin M receptor)
- HMGA2 (high mobility group AT-hook 2)
- HSPA5 (heat shock protein family A (Hsp70) member 5)
- IRF2BP2 (interferon regulatory factor 2 binding protein 2)
- KLHL5 (kelch like family member 5)
- HIF1A (hypoxia inducible factor 1 subunit alpha)
- S100A6 (S100 calcium binding protein A6)
- HLA-B (major histocompatibility complex, class I, B)
- SOX4 (SRY-box transcription factor 4)
- ARL6IP1 (ARL6 interacting reticulophagy regulator 1)
- TFPI2 (tissue factor pathway inhibitor 2)
- SQSTM1 (sequestosome 1)
- TXNIP (thioredoxin interacting protein)
- ITGA2 (integrin subunit alpha 2)
- AHR (aryl hydrocarbon receptor)
- CENPF (centromere protein F)
- AKAP12 (A-kinase anchoring protein 12)
- TPR (translocated promoter region, nuclear basket protein)
- RAD21 (RAD21 cohesin complex component)
- ZMYND8 (zinc finger MYND-type containing 8)
- MKI67 (marker of proliferation Ki-67)
- H1-0 (H1.0 linker histone)
- TOP2A (DNA topoisomerase II alpha)
- DUSP6 (dual specificity phosphatase 6)
- RPL26 (ribosomal protein L26)
- CALM2 (calmodulin 2)
- SOS1 (SOS Ras/Rac guanine nucleotide exchange factor 1)
- EREG (epiregulin)
- AOPEP (aminopeptidase O (putative))
- SCD (stearoyl-CoA desaturase)
- ETV6 (ETS variant transcription factor 6)
- TM9SF3 (transmembrane 9 superfamily member 3)
- FNBP1 (formin binding protein 1)
- TPI1 (triosephosphate isomerase 1)
- CALU (calumenin)
- TXNRD1 (thioredoxin reductase 1)
- ARID4B (AT-rich interaction domain 4B)
- P4HA1 (prolyl 4-hydroxylase subunit alpha 1)
- ACBD3 (acyl-CoA binding domain containing 3)
- PLOD2 (procollagen-lysine,2-oxoglutarate 5-dioxygenase 2)
- DDX5 (DEAD-box helicase 5)
- RUNX2 (RUNX family transcription factor 2)
- IFI16 (interferon gamma inducible protein 16)
- NUCKS1 (nuclear casein kinase and cyclin dependent kinase substrate 1)
- RRBP1 (ribosome binding protein 1)
- LOC112694756 (uncharaterized LOC112694756)
- HIPK2 (homeodomain interacting protein kinase 2)
- ETV1 (ETS variant transcription factor 1)
- BZW1 (basic leucine zipper and W2 domains 1)
- FBXO32 (F-box protein 32)
- ATP1B1 (ATPase Na+/K+ transporting subunit beta 1)
- ACSL4 (acyl-CoA synthetase long chain family member 4)
- BASP1 (brain abundant membrane attached signal protein 1)
- CLTC (clathrin heavy chain)
- CFB (complement factor B)
- RGS2 (regulator of G protein signaling 2)
- FAM20C (FAM20C golgi associated secretory pathway kinase)
- ARF1 (ARF GTPase 1)
- CAB39 (calcium binding protein 39)
- FAF2 (Fas associated factor family member 2)
- PRRC2C (proline rich coiled-coil 2C)
- YME1L1 (YME1 like 1 ATPase)
- NPEPPS (aminopeptidase puromycin sensitive)
- KDM3A (lysine demethylase 3A)
- YWHAE (tyrosine 3-monooxygenase/tryptophan 5-monooxygenase activation protein epsilon)
- LCORL (ligand dependent nuclear receptor corepressor like)
- ABCA1 (ATP binding cassette subfamily A member 1)
- SERPINE2 (serpin family E member 2)
- TMEM263 (transmembrane protein 263)
- LOC102724023 (glutamine amidotransferase class 1 domain containing 3B)
- ZNF217 (zinc finger protein 217)
- TMEM131 (transmembrane protein 131)
- NRP1 (neuropilin 1)
- MMP13 (matrix metallopeptidase 13)
- MT1X (metallothionein 1X)
- WDR45B (WD repeat domain 45B)
- GNAS (GNAS complex locus)
- PDE4D (phosphodiesterase 4D)
- MAP3K5 (mitogen-activated protein kinase kinase kinase 5)
- ZFP36L1 (ZFP36 like 1 zinc finger CCCH-type)
- PLEKHB2 (pleckstrin homology domain containing B2)
- CP (ceruloplasmin)
- NIPBL (NIPBL cohesin loading factor)
- LOX (lysyl oxidase)
- CTNNB1 (catenin beta 1)
- DNAH5 (dynein axonemal heavy chain 5)
- MIS18BP1 (MIS18 binding protein 1)
